Organism: Rattus norvegicus
Source: Enrichr library Disease Perturbations from GEO
Set type: genes differentially expressed in disease samples or models against controls
Resource: http://www.ncbi.nlm.nih.gov/geo/

Up-regulated or higher (285):
Aanat, Agt, Aldoc, Amd1, Anxa5, Apbb1, Aplp2, Apod, App, Aprt, Arf3, Arhgef9, Atp1a2, Atp1b1, Atp2b2, Atp5f1e, Atp6v1f, B2m, B4galt1, Basp1, Bhlhe41, Bin1, C1qb, C3, C4b,
Calm3, Camk2b, Camk2n2, Cap2, Ccl5, Cd47, Cd59b, Cd63, Cd74, Cd81, Cd82, Cd9, Celsr2, Clcn3, Clu, Cnn3, Cnp, Cox8a, Cplx2, Crp, Cryab, Cspg5, Csrp1, Cst3, Ctdsp1,
Ctrb1, Ctsb, Ctsd, Ctss, Cyth2, Dclk1, Ddn, Ddt, Dgkz, Dlgap1, Dnaja3, Eef2, Egfr, Ehmt2, Fah, Fau, Fgfr1, Flot2, Foxn3, Fth1, Ftl1, Fxyd1, G6pc1, Gabbr1, Gatm,
Gfap, Git1, Gja1, Glul, Gns, Gpd1, Gpx1, Gpx4, Grip2, Grm3, Grn, Gsta1, Gstk1, Gstm7, Gstp1, HBA1, Hbb-b1, Hk1, Hnrnpab, Hnrnpd, Hnrnpu, Hsp90b1, Ifitm10, Igfbp1,
Itih3, Krt14, Lamp2, Ldhb, Hbbl1, LOC100233206, LOC100360587, LOC100361259, LOC100361879, LOC100362110, LOC100362543, LOC100363434, Rps24l7, LOC100364212, Rpl19l4, LOC100366233, RT1-T24-4, LOC361942, LOC499182, LOC499355, LOC501503, Rnf130, Scd3, LOC686563, LOC687048,
Zfp106, Rpl32l3, Lpar1, Lyz2, Mag, Magi2, Maoa, Maob, Map3k12, Mapk3, Mapk8ip1, Mbp, Mgst1, Mobp, Mpst, mt-Atp6, mt-Co2, mt-Co3, mt-Nd1, mt-Nd4, Mt1a, Mt2, Mt3, Mtarc2, Mycbp2,
Myo1a, Myrf, Napa, Nat2, Nedd4, Nefl, Nek7, Nell2, Nfix, Nos1ap, Ca2, Nrp1, Nsf, Ntsr2, Nucleolin, Olfm1, Padi2, Pafah1b1, Pcbp4, Pcolce, Pdap1, Pdk2, Pja2, Plcg1, Plec,
Pllp, Plp1, Ppp1ca, Ppp3ca, Ppp3r1, Ppt1, Prkar1a, Prkcb, Prkce, Prnp, Psap, Psme1, Ptgds, Ptma, Ptn, Ptp4a2, Ptprj, Ptpru, Qdpr, Rab1b, Rab7a, Rack1, Rapgef4, Rasgrp1, Rbfox2,
Resp18, Rpl12l2, Rhoa, Rnf112, Rpl10, Rpl12, Rpl17, Rpl17-ps1, Rpl18a, Rpl19, Rpl21, Rpl22, Rpl26, Rpl27, Rpl28, Rpl29, Rpl35, Rpl36, Rpl36al1, Rpl37, Rpl39, Rpl4, Rpl9, Rplp0, Rplp2,
Rps10, Rps12, Rps14, Rps15, Rps17, Rps18, Rps19, Rps21, Rps23, Rps25, Rps3a, Rps5, Rps6, Rps7, RT1-A2, RT1-CE12, RT1-CE16, RT1-Da, RT1-DOa, Rt1-ec2, RT1-A, Rxra, S100b, Scd, Sdc4,
Selenop, Septin4, Sgk1, Slc12a5, Slc24a2, Slc2a1, Slc3a2, Slc6a6, Slc6a8, Sparcl1, Spock2, Sptan1, Srebf1, Srsf5, Stmn4, Stx7, Sv2a, Synj2, Syt4, Tcf4, Tf, Timp2, Tmed10, Tnk2, Tpt1,
Triobp, Tubb4b, Uba52, Ubb, Ubc, Vamp1, Vcp, Vdac1, Vim, Ybx3, Zfp148

Down-regulated or lower (314):
Abcd3, Acot7, Adam18, Adcy2, Akr1a1, Aldoa, Ap2m1, Ap2s1, Arc, Arf1, Arf5, Arfgap1, Arpc5l, Atp1b3, Atp5f1a, Atp5f1b, Atp5f1c, Atp5if1, Atp5mc1, Atp5mc2, Atp5po, Atp6v0c, Atp6v1a, Atp6v1b2, Atp6v1c1,
Atp6v1d, Auh, Aurkaip1, Batf3, Bcar1, Bex3, Bloc1s2, Bsg, Bud31, Cacna2d1, Cadps, Calm2, Ccdc124, Cck, Cct3, Cct6a, Cdcp1, Cdo1, Chchd6, Chgb, Ckb, Ckmt1, Clta, Cnih2, Cnr1,
Cnrip1, Coa5, Cops8, Copz1, Coro1a, Cox4i2, Cox5a, Cox7a2, Cox7b, Coxfa4, Cpe, Crip2, Ctbp1, Ctxn1, Cuta, Cx3cl1, Cyb5a, Cyc1, Cycs, Cyfip2, Cyp2d3, Dad1, Dcaf6, Dcakd, Dnaja1,
Dnm1, Dock9, Dtd1, Rnase3, Echs1, Eef1a2, Egr1, Eif2b4, Eif3d, Eif4a2, Eif4g2, Elob, Eno1, Ensa, F2r, Fabp5, Fam32a, Fez1, Gabbr2, Gabrb2, Gad1, Gap43, Gapdh, Gda, Ggh,
Gls, Gnb2, Gng10, Gnpat, Gria1, Gsk3a, Gsto1, H2az1, Higd1a, Higd2a, Hikeshi, Hmgcs1, Hnrnpk, Hpca, Hras, Hsp90aa1, Hspa8, Hspd1, Impa1, Ina, Inpp4a, Klc1, Klhdc3, Ldha, LOC257642,
Micos13, Ndufs6, Cox6b1, Lpl, Lsamp, Lxn, Mal, Map1lc3a, Map2k1, Map2k6, Mapk8ip2, Masp1, Mdh1, Mdh2, Med6, Metap2, Mgst3, Morf4l2, Mpc1, Mrfap1, mt-Nd5, Mtch2, Myl12b, Myl6, Myl6b,
Myo5b, Naa20, Ncdn, Ndn, Ndrg2, Ndrg3, Ndrg4, Ndufa8, Ndufa9, Ndufab1, Ndufb10, Ndufb2, Ndufb3, Ndufb5, Ndufb6, Ndufb8, Ndufb9, Ndufc1, Ndufc2, Ndufv2, Nedd8, Nefm, Ngfr, Nnat, Npy,
Nr4a1, Nr4a2, Nrgn, Nrn1, Nrxn3, Nsg1, Nudt4, Nxpe4, Oaz1, Opcml, Pabpc4, Pacs1, Park7, Pcdhga1, Pcp4, Pdia6, Pebp1, Pfkl, Pfkp, Pfn1, Pgam1, Pgk1, Pin1, Pip4p1, Pkia,
PMF31, Polr2g, Pomp, Ppib, Ppp2ca, Ppp2cb, Ppp2r1a, Ppp2r2b, Prdx2, Prickle2, Prkar1b, Prps1, Psmb2, Psmb4, Psmb5, Psmc1, Psmc5, Ptms, Rab11fip3, Rab4b, Rab6a, Rabac1, Rabggtb, Raf1, Rasgrf1,
Reln, Rfk, Rgs14, Rpl10a, Rpl41, Rpl6, Rps2, Rps26, Rps29, Rpsa, Rraga, Rtn1, Scg2, Scg3, Scg5, Schip1, Sdcbp, Sdha, Sdhaf2, Sec61b, Selenow, Serinc3, Set, Sirt2, Slc12a7,
Slc25a11, Slc25a3, Slc25a4, Slc25a5, Snca, Snrpn, Sprr1a, Sst, Sstr2, Stx1b, Sub1, Suclg1, Sv2b, Svop, Syp, Syt17, Syt5, Taf10, Tagln3, Taldo1, Tecr, Thra, Thy1, Timm17a, Timm23,
Tmeff1, Tmsb10, Tmsb4x, Tom1l2, Tomm20, Tomm6, Tpi1, Tprg1l, Tpst2, Trappc1, Tsc22d1, Tspan3, Tst, Ttc3, Tuba1a, Tuba1b, Tuba1c, Tuba4a, Tubb5, Tubb2b, Tufm, Ubald1, Uchl1, Uqcr11, Uqcrc2,
Uqcrfs1, Vamp2, Vgf, Vmp1, Vps29, Vps4a, Vsnl1, Wsb2, Xpnpep1, Ywhab, Ywhae, Ywhah, Zfp36l1, Zfp580

Set: Senescence C0001792 rat GSE854 sample 161
Study: GSE854
